Gene list: BD-18-MM33_0.1uM
Species: Homo sapiens
Database: Harmonizome dataset NIBR DRUG-seq U2OS MoA Box Gene Expression Profiles
Description: Dose=0.1uM, 3-[4-(Biphenyl-4-sulfonylamino)-phenyl]-N-hydroxy-acrylamide, Histone Deacetylase (HDAC) Inhibitors targeting HDAC9, HDAC5, HDAC7, HDAC8, HDAC11, HDAC10 (Novartis, 5353765)
Link: https://pubchem.ncbi.nlm.nih.gov/compound/5353765
Set type: drug perturbation
Association: gene-drug perturbation associations by differential expression of gene following drug perturbation
Measurement: gene expression by RNA-seq

Increased expression (48):
MT2A, MT1E, RPL8, CKB, HSPB1, BABAM2, OBSL1, PRDX5, TIMP1, TGFBI, SYTL3, TAGLN3, ATOX1, PPDPF, RPL18, RPS18, FXYD1, RPS28, GAPDH, TRMT112, SH3BGRL3, RABAC1, MT1X, RPL18A, RPL37,
APRT, UBE2L6, FAM50A, PIKFYVE, MRPL13, KRT34, RHOG, BLVRB, IMPDH2, MCM4, S100A6, CLU, NAXE, TUBA4A, ANTKMT, RACK1, RPL28, CCDC85B, RPS5, SYP, HSD17B4, PRR20G, CAMK1G

Decreased expression (46):
CXCL14, SMIM29, WNT5B, RBM3, SERPINH1, SUMO2, ACKR3, TNNT2, HDGF, AP1M2, RARRES2, WNT11, GPC1, TPM1, ANP32B, MN1, ANAPC13, GTF3C6, TPST1, CAPN2, HRNR, LRRC37B, HAPLN1, ENC1, ELAVL1,
FHL2, TGFB1I1, GLS2, SMPD1, SPG21, GPX1, KRABD4, FUCA2, MAGEA3, MED24, DNLZ, KRT75, TYMS, MSANTD3, MRPS7, MTHFD2, BIRC5, ANXA8L1, LTBP3, PMF1-BGLAP, ELF4
